Organism: Homo sapiens
Source: CM4AI KOLF21J CRISPRi Gene Perturbation Atlas, Harmonizome

Up-regulated genes (281):
PRODH2, SPRN, CYP2B6, HROB, LY86, KRABD1, FXYD2, ESR1, PODN, KCNIP3, RBP4, CD33, AWAT1, TRIM7, AGAP2, TBX20, ARSJ, HMX2, VPREB3, SELENOT, ABCB11, LRPAP1, CYP27B1, KCNK9, ORM2,
ALOX15B, XCL1, ALG10B, SULT1A4, ASZ1, OR12D2, PRR15L, SLC23A3, PPP1R1C, HOPX, HAMP, CHRNA10, TGM7, TBC1D26, SCGB1A1, XKR3, HPX, SKA1, GSTO2, CD160, NKX6-2, TSHZ1, OR52N1, GTF2A1L, PSG6,
TEX19, S100P, DNAJC22, DLX4, OR5V1, HBB, ANKRD2, CYTH2, TM4SF19, HES7, PI16, PTP4A1, MATCAP2, CXCR6, C8G, MYOC, BARX2, PRR35, CHD6, FRMD7, GCLM, B4GALNT1, PCDHGA11, PRSS38, SPATS1,
MB, PTPN6, TMEM89, LYPLAL1, LRRC63, SAXO5, ZNF454, FAM237B, ZNF189, LRRK2, ANAPC13, TLX2, GJD2, KCNA5, TMEM86A, HTD2, INSYN1, NARS2, GPR37L1, SPDYC, ZMYND10, ALDH3A1, TATDN1, ISLR2, SLC2A2,
PRSS33, SLC22A13, FCHO1, XNDC1N, GBP3, SPTBN5, LGI1, RFPL3, CYLC2, SPINK6, HAS1, GPR26, EXOC3L1, SPATA25, PLET1, MUC17, OVOL3, CD5, ASIC3, SAMD15, IL11, TLR7, NXPE1, PRKCB, NYX,
RNASEL, NTRK2, ACO1, GPX5, CYSLTR1, NDST1, PTGDR, RASL10B, C10orf53, F2, SIRPB2, TSSK4, C9orf50, TPTE, GSTM5, OR10A4, STAP1, FGL2, ADAMTSL5, GH2, EXOC1L, GPBAR1, HJV, KAZALD1, WASHC5,
EIF5B, ELOVL3, TBX1, SCT, AQP10, RABGAP1, POLR3B, PCDHB11, TTC4, CFHR2, KCNJ15, RASL12, NIM1K, OR56B4, KLHL41, IMPA1, KIRREL2, COQ8A, GOLGA8N, CEACAM8, NLRP3, CLCN7, ICA1L, TPBGL, NENF,
KCNE2, SST, CDC25A, PCDHB1, RBMXL2, CHRM1, SLC6A7, GJC2, TEKT5, HDHD3, PIRT, KCNMB1, ZNF43, GAPDHS, CEACAM6, ZNF253, TPGS1, PNPLA8, CFP, HOXC13, SLC4A9, OR51M1, ZNF560, ZNF490, MIP,
NDRG1, UNC93A, MEIKIN, KLHL6, OSR2, CTPS2, TNFSF10, SARAF, ZNF350, SLC6A19, FLT3LG, PITX3, ADGRD1, ARHGAP24, TGM3, ARHGAP20, DDIAS, LRRIQ4, ZNF496, BTNL3, SLC4A1, ZNF420, TAS2R42, TGM1, FAM163B,
CHRNA2, PTCRA, ZBTB16, RD3L, SLC7A9, PYHIN1, SYNGR4, DCAF5, SPTSSA, SHOC1, PPP5C, ADAM29, CIB3, AKR1C8, IQCE, DIRAS2, NKX2-2, C5orf47, EIF2S3B, PBX3, WFDC11, DSN1, CXCL13, LMLN, BFSP2,
SQOR, RMI1, TMEM176A, CEBPE, CRHBP, CLEC4C, ZC3H12A, SCML1, KRT80, ORMDL2, MAG, KLK6, DUSP15, PATE2, ZNF32, GNB4, MPIG6B, C3orf22, PNLIPRP3, CCDC61, PROZ, FASTKD2, RSPH9, COX7A1, S100A3,
OSGIN1, SNED1, SPAG6, TERF1, TIMM29, PMCH

Silenced gene: CYP2R1
